# BRD-A15079084_phorbol-12-myristate-13-acetate (PMA)_HA1E_24.0_h_10.0_um

Organism: Homo sapiens
Source: Harmonizome dataset LINCS L1000 CMAP Signatures of Differentially Expressed Genes for Small Molecules
Set type: small molecule perturbation
Association: gene-small molecule associations by differential expression of gene following small molecule perturbation
Measurement: gene expression by L1000 assay

Increased expression (58):
1060P11.3, ANPEP, AOX1, CAPG, CCND1, CD40, CD46, CDCP1, CHI3L1, COL13A1, CXCL10, CXCL5, CXCL6, DUSP6, FCGBP, FDFT1, G0S2, GBP1, GNG11, GSPT2, HMGCS1, IFI16, IFI27, IFI44, IFI6,
IFIT1, IFIT3, IFITM1, IGF2BP3, IL1B, IL32, INSIG1, IRF9, ISG15, KCNJ16, LIPG, MMP1, MMP3, MSMO1, NT5E, OAS1, OAS3, PAX8, PLAU, PLSCR1, PTGER4, RIGI, RSAD2, SNX10, SOD2,
STAT1, STC1, TAP1, TFPI2, TMEM158, TNFAIP6, TNFSF10, TRIB3

Decreased expression (41):
ACTA2 ADD3 ATF3 BACE2 CCNB2 COL4A1 COL5A1 COMP CXCL12 DAAM1 DSP EDN1 EIF4A3 ELN ENPP2 EVL F13A1 GADD45B GPRC5A HACD2 IGFBP3 IGFBP5 KLF10 LAGE3 LAMP5
LBH LOX LOXL1 NREP OLFML3 PDCD4 PDIA5 PRSS23 RHOB SKP1 SLC5A6 SMS SNHG32 TRAK2 TUBB2A XBP1
